Gene set: IFIT3
Species: Homo sapiens
Database: Harmonizome dataset LINCS L1000 CMAP CRISPR Knockout Consensus Signatures
Description: interferon-induced protein with tetratricopeptide repeats 3.  (NCBI Entrez Gene Database, 3437)
Link: https://ncbi.nlm.nih.gov/gene/3437
Set type: gene perturbation
Association: gene-gene associations by differential expression of gene A following perturbation of gene B
Measurement: gene expression by L1000 assay

Increased expression (250):
MAP7, RPS4Y1, XPO7, TFF1, KDM5D, CHAC1, HSPB8, EIF1AY, TENT5A, PROM1, SERPINB5, AKAP8, NPIPB3, DNAJC12, RABEP2, FN1, PHACTR2, WDR7, ADAMTS1, RBPMS, COPS7A, NOTCH2NLA, PDZK1IP1, HOPX, HMOX1,
RAP1GAP2, TMEM176B, CXCL5, PTGER4, CRYAB, HSPA1A, SPATA20, PCSK1, LPCAT1, BMP2, RNF128, CX3CR1, CALCA, ASNS, NKG7, KBTBD11, MBL2, NDRG1, FYB1, GZMH, GZMB, ADCY9, NEAT1, SLC25A37, TNFRSF10B,
ENTPD4, PRF1, TCN1, SLC38A1, LPP, KYNU, GZMA, FGL2, EFHD2, CHGB, MAN1C1, GALNT3, SEL1L3, MLXIP, BPGM, CXCL9, SETBP1, CDKN1A, STK39, EPHA2, WFDC1, CXCL1, MYH11, MS4A6A, FLT3,
TAGLN, CTPS1, ZNF160, EHD3, CCR2, OSBPL10, SLC39A6, SERPINB4, NRCAM, ADAT1, KRT14, IL32, VPS4B, PFKP, KRT17, ATP8B1, CXCL13, TGM2, STIP1, TSPAN1, TNFSF13, TNS3, COG7, TACC1, RNF125,
IRS1, ABCA2, PRDX2, NARS1, IL18, SLC6A8, DDX3Y, RHOF, PSCA, SOWAHC, ZEB2, GAREM1, MTCL1, PHLDA2, SUSD6, PALLD, FHIP2B, ZNF652, ZNF91, PXDN, CDC34, RAB29, GZMK, SLC31A2, STX3,
ACTN4, TACSTD2, EPB41L3, PICALM, GABARAPL1, ATP6V1B2, PDE4D, KIAA0930, AIM2, ADO, FAM50A, DKFZP586I1420, RASA4, CDIPT, PROCR, CUX1, ZBTB20, SORD, ZKSCAN1, ADAM28, ADCY7, PLAU, TGFBI, CEACAM5, RND3,
IRAK1, SMAD7, TRIM29, MITF, SIK1, QPCT, COBL, ABCC5, FERMT1, NEFM, MAST4, CDA, CEACAM7, TYROBP, PRUNE2, TPK1, MED13L, MARF1, MMP12, CD8A, HERPUD1, MICAL1, DNAJB2, SLC20A1, TENT5C,
HSPA6, KLRK1, TUFT1, NEFH, MYO1F, HAUS2, GTF3C1, GAL, UPP1, SIRPA, SPINK2, IGF2R, REEP4, SLC30A1, ZNF611, VCL, TAP1, RBM26, NSF, TRIM44, CCN3, SLC2A1, FAM30A, TAOK3, MGLL,
DYNLL1, ITGAL, SQSTM1, ECM1, PIM1, CALB1, ZNF185, MOCOS, BCAP31, CCNA2, GALNT14, HECA, PHLDA3, COPG1, BICD2, INHBA, ATXN7, PPP2R2A, TFF3, IVD, MICAL2, ZMIZ1, ZC3H12A, PTK6, DUSP6,
TTC39A, ITGB2, NPTXR, FBXW12, DIP2A, DUSP7, CHMP4A, FOXJ3, RGS5, CTSE, FCGR3B, DPYSL2, IRS2, ZMAT3, LONP1, ZNF83, KRT7, CTNND2, RIN2, ZBED2, METRN, DENND1B, ATP13A1, BCL2L1, ZNF721

Decreased expression (249):
XIC, SSBP2, DLK1, MDK, SCGB2A1, SCGB1D2, CYBRD1, EFEMP1, NTS, PITX3, CD52, CNN3, IFIT1, IFI44, IL1R1, LRRC17, BTG3, TMSB15A, IGFBP2, TMEM14B, TNFSF10, MUC16, RPA3, VTCN1, ELOVL5,
GGH, PRKAR2B, SRC, STXBP6, ARID4A, APOB, ANPEP, MLF1, EFHC2, PLIN2, FZD6, CD48, MAD2L1, MEF2C, ANXA1, SIRT3, SPA17, DOK5, ADD3, DRC9, POLE2, AQP9, IFI44L, ACSL5, SKP1,
NMU, FBXO11, ADORA2B, FAM171A1, ZBTB18, NDP, SNHG32, MYBPC1, GSTO1, RPS5, TKTL1, GABRP, PSMD10, SLC16A1, SPRY1, DHRS3, DAXX, APOBEC3G, TUBA1A, COL1A2, ITGB3, ROBO1, LRIG1, EMX2, HPGD,
NSG1, MEIS2, HMGB2, CD59, PDE4B, LAPTM4B, PCK1, OAS2, GPX4, LGALS13, BCAT1, HSDL2, GPR37, FOXG1, MME, PRAME, CHN1, SAR1B, NID1, TAGLN2, IFITM1, ISG15, ABI2, CLIC5, MED28,
SCGB1A1, SOX11, CR2, TIMM8B, CRIPT, PRDX3, NDUFB6, KIF20A, KRT23, ACSL4, SERPINB9, CLNS1A, PEG3, IMPDH2, PLA1A, PEX2, NEK2, AZIN1, CNIH1, CYP1B1, PRG2, HPSE, UCHL1, IFT52, CYP4B1,
CCNG1, MGAM, CLC, ADH1C, CD69, TMEM231, FOLR1, PALMD, EVI2A, TCEAL9, DKK1, CLEC2B, RNASE1, SNRPG, MAT2B, LTF, IFIH1, ARHGAP15, PRKRA, NUSAP1, UGT2B17, OXA1L, F2RL1, PLPPR1, ZDHHC6,
ADH1B, SELENOW, C1orf115, PLGRKT, ENPP4, SI, ARMCX2, CHCHD2, MX1, MYO1C, RBX1, ICAM2, RGCC, RDX, SSR2, CD200, HERC5, FMO5, WFDC2, NPM3, PLSCR3, HMMR, HPF1, TMC5, ZBBX,
IDH2, PSMA6, NSL1, GRAMD1C, HEY1, PFDN5, COPS4, S100A7, DCXR, CD58, LAMP3, NDUFB5, NR5A2, SAMSN1, RPS14P3, DYNLT1, GEMIN2, NHS, COX7B, COX7A2L, AK4, SPC25, CHMP5, ZNF395, PSMB3,
HMGN2, CDKN2C, RCN2, ALB, GOLGA7, PDCD10, ZNF277, APOA1, APOC3, ACP6, H2AC25, CFI, FABP6, ITGAE, CYP3A4, ARL3, POLR2H, IFITM2, DEFA5, COLEC12, PTMA, ADK, AADAC, ECI2, EAPP,
INHBB, TTK, C14orf132, TDP2, EEF1B2, CEP68, THBS1, GINS2, TRMT5, KIFAP3, TNNT1, EMP2, MYH2, MTTP, RGS10, SDHD, COL3A1, SLN, CELSR1, SAP30, NDUFV2, WNT5A, MYL12A, POLB
